Gene set: Relcovaptan
Species: Homo sapiens
Database: Enrichr library LINCS L1000 Chem Pert Consensus Sigs
Set type: genes differentially expressed after treatment with a drug or compound
Resource: https://maayanlab.cloud/sigcom-lincs/#/Download

Up-regulated or higher (247):
METTL18, TFPI, CST4, DOCK4, ADORA2B, PSMA3, COLEC12, MRPL15, DPYSL3, MRPL39, ENG, ZNHIT3, MAPK10, COMMD8, CYFIP2, KIF14, IL1R1, LRRC17, LSP1, HOPX, AEBP1, HCLS1, VSIG4, HERPUD1, CDC42EP3,
RBM7, JPT1, DCK, PRDX4, FILIP1L, TAGLN2, DLK1, RGCC, NUP54, POLR2I, CKS2, MKKS, RAMP1, FGF9, KRT23, MBIP, SAP30, PTGIS, C3AR1, ZNF124, MMP11, UGT2A3, NPTX2, PSMD10, KHDRBS3,
SELENOP, RWDD2B, IARS2, F2RL1, HLF, PLEKHM1, LPAR1, CD9, FXYD5, PPP2R3C, SCRG1, MCM6, GOLT1B, ANXA6, TYMS, NT5E, HLA-DQB1, EIF3H, AMIGO2, SNRPB, CFI, DEK, LAMP5, CALR, CDCA4,
CDO1, ITIH2, ASRGL1, EIF1AY, IL17RB, IGFBP2, PFKL, RUNX1, PCLAF, SNX5, DAAM1, MCUB, GSTO1, THBS2, CD58, MGAT2, BAG2, UBA2, TMEM176A, MGP, TLR4, MRPS28, PRELP, SNAP25, TMEM176B,
BTBD3, SMARCB1, EVI2A, HOXD1, POLE2, PDLIM3, ASF1A, KRAS, MFNG, MYLK, TPRKB, SLIRP, NSL1, HSPA2, SLC25A46, PAPSS2, CD34, RPP38, ACTA2, HPGDS, VAMP5, FASTKD3, GTF2H5, SAMSN1, EXT1,
CDK1, DPYSL2, INSIG1, PEG3, SLC26A2, SKP1, OXA1L, MYH11, LYPLA1, PDGFC, ASGR2, CLEC2B, APIP, C1QA, CRIP2, SNRPG, BGN, CYP1A1, TXNDC9, RBX1, COX7A2, LAMTOR3, LSM6, BPHL, KDM5D,
HSBP1, PCNA, CST1, PLN, TCF21, NEK7, EN1, EMP1, SUMO3, CANT1, METRN, ICAM2, TIMM8B, SLC17A5, ATP6V0E2, COL2A1, MRPS33, FKBP1A, RGS10, IFITM2, BMP4, PSMA6, SLC47A1, NHERF1, RBM3,
BHMT2, MZT2A, INHBA, ARHGEF28, CAPZA2, IQGAP2, CNIH1, NUSAP1, KLHDC8A, ELOVL2, RNASE1, ACTG2, PLK1, MRPL13, GNA15, TMSB15A, CREB1, ADH5, NEDD9, CRIP1, TCEAL1, CDC20, MT1E, PLCL2, NCAN,
TSPAN5, HMGB2, CHN2, NDP, SERPINA1, DAB2, SQLE, RAD1, PLS3, RMND1, PLPPR1, GINS2, SLC25A6, ARHGDIB, RFTN1, DNAJB9, RHOBTB1, DKK1, RPS4Y1, CD99, SPRY1, ARHGEF3, RPA3, MAOB, C7,
PCK1, ZEB1, CDKN3, TF, SERPINA5, EAPP, THBS1, SERPINE2, DEPP1, S100A4, F2R, REV3L, CILP, IFITM3, TIMM9, HNMT, COPS4, NREP, ERG, SULF1, CCNC, SEC23A

Down-regulated or lower (246):
AAMDC, ABCA12, ACADVL, ACKR1, ADAMTS1, AGR2, AKAP13, AKR7A2, AKR7A3, ALCAM, ALDH3B2, ALG8, ANXA10, APBB2, AQP3, ASNS, ASS1, ATF3, ATP1A1, AZGP1, AZU1, BAG1, BASP1, BAZ2A, BEX3,
BHLHE41, BIRC3, BLNK, BMP2, CA2, CACNA1D, CALCA, CARMIL1, CBX7, CCL20, CCNE1, CCNL2, CD36, CDC42SE1, CDK5RAP3, CDKN1A, CEBPB, CELSR2, CERS2, CES1, CFB, CHAC1, CHN1, CHP1, CITED1,
CLNS1A, CLSTN2, CRISP3, CRISPLD2, CSF3R, CTBP1, CTTN, CXCL1, CXCL12, CXCL2, CXCL3, CXCL5, CXCL8, DDX10, DEFB4A, DIPK1A, DLX2, DNAJC12, DUOX2, DUSP10, ECHDC2, EDF1, EDNRB, EMD, ENTPD4,
EPB41L4B, EPHA2, ERP29, ESYT1, FAM50A, FBXL12, FEZ1, FOSB, FOSL2, GABARAPL1, GALNT3, GAREM1, GATAD2A, GNG11, GOLGA8A, GPD1L, GPM6B, GPR107, HLA-DQA1, HMOX1, HOMER1, IKZF1, IL11RA, IL1RN, IL6,
INPPL1, INSR, IRS2, JMJD6, KAZN, KLK10, KLK6, KLK7, KRT17, KRT7, KYNU, LAMB3, LAMC1, LCN2, LPAR2, LRP4, LYST, MAFB, MEF2C, MKNK2, MLPH, MMP3, MNDA, MUC13, MXI1,
NEO1, NFATC3, NFIB, NLRP2, NOD2, NR3C1, NTS, NXN, OFD1, OGA, OGT, OS9, PACSIN3, PAK1, PARP8, PBX3, PDIA3, PDXDC1, PDZK1IP1, PGC, PGGHG, PHF1, PI3, PIK3C2B, PIK3R1,
PIM2, PIP5K1B, PLK2, POF1B, PPFIA1, PPL, PPOX, PPP1R15A, PPP1R3C, PRG2, PRKCB, PRKCZ, PRSS21, PSAT1, PSCA, PTGES, PTP4A2, QDPR, R3HDM2, RAD23B, RALGPS1, RARRES1, RASA4, RBM6, RCN1,
REG1A, RERE, RET, RND1, RND3, RNF114, RSRC2, S100A12, S100A7, S100A8, S100A9, S100P, SCGB2A2, SCPEP1, SEC16A, SELE, SELENBP1, SEMA3C, SERPINB4, SIDT1, SIDT2, SIK1, SLC1A1, SLC1A4, SLC27A3,
SLC39A6, SLC67A1, SLC6A14, SLC75A1, SLC7A1, SLC7A5, SLC7A8, SLPI, SMG7, SPINK1, SPRED2, SRC, SRRM2, ST6GALNAC2, STC1, TBC1D9, TCN1, TENT5A, TFAP2C, TFF1, TFPI2, TGOLN2, TM9SF3, TMC5, TMEM164,
TNFAIP3, TNFRSF10B, TNIK, TP63, TSC22D2, TTC39A, UBA7, UNC13B, VAMP1, VEGFA, VLDLR, VNN1, WT1, WWC1, XK, XPNPEP1, YBX3, ZC3H12A, ZFAND5, ZNF106, ZNF266
